Organism: Homo sapiens
Source: Harmonizome dataset CMAP Signatures of Differentially Expressed Genes for Small Molecules
Set type: small molecule perturbation
Association: gene-small molecule associations by differential expression of gene following small molecule perturbation
Measurement: gene expression by microarray

Increased expression (99):
ADCY10 ADGRA2 AHNAK2 AKR1B1 ARC ATP2B4 BEGAIN BORCS6 CACNA2D1 CACNB2 CD177 CD34 CD82 CDO1 CEP164 CLEC4E CNTLN COL1A1 CTSF DAPK1 DMBT1 DNAJB2 DPF1 EGFL7 ERP44
ETV7 FAM174B FBXO2 FGFR4 GAL3ST4 GCGR GGT1 GRM4 GRPR H3C11 H3C6 HFE ICA1 INSIG1 IRF1 KCNJ15 KLF9 KRT38 KRTAP2-4 L3MBTL1 LMNA MAGEA3 MAPRE2 MFGE8 MMP3
MRPL41 MX2 MYL11 MYOD1 NEUROD1 NF1 NOX1 NPPA NRTN NTF3 OPCML OSBPL2 PAIP2B PGLYRP4 PITPNM1 PKNOX2 PLA2G6 PLAAT2 PLEKHF1 PLLP POU5F1B PPP1R15A PPP2R3A PPP4R4 PRORP
RAP2B RARA RARB RIMS3 RNF126P1 RPS4Y1 RUNX1 SCUBE3 SDC2 SIPA1L1 SLC47A1 SLC66A1 SMC1A SPDEF SRSF7 STAT2 STXBP5L TAF7L TBC1D2 USP22 ZFTRAF1 ZNF350 ZNF778 ZZEF1

Decreased expression (99):
- H2AC13 (H2A clustered histone 13)
- LIG4 (DNA ligase 4)
- CLCF1 (cardiotrophin like cytokine factor 1)
- PSKH1 (protein serine kinase H1)
- HEY2 (hes related family bHLH transcription factor with YRPW motif 2)
- MRNIP (MRN complex interacting protein)
- CHKB (choline kinase beta)
- HTR1E (5-hydroxytryptamine receptor 1E)
- RPAP1 (RNA polymerase II associated protein 1)
- LRP5 (LDL receptor related protein 5)
- DAPP1 (dual adaptor of phosphotyrosine and 3-phosphoinositides 1)
- C1orf56 (chromosome 1 open reading frame 56)
- KLHL36 (kelch like family member 36)
- TRPV1 (transient receptor potential cation channel subfamily V member 1)
- GRK3 (G protein-coupled receptor kinase 3)
- TMOD1 (tropomodulin 1)
- RAB3D (RAB3D, member RAS oncogene family)
- FILIP1L (filamin A interacting protein 1 like)
- MYOZ3 (myozenin 3)
- AMT (aminomethyltransferase)
- SMAD7 (SMAD family member 7)
- SERPINA5 (serpin family A member 5)
- ITPKC (inositol-trisphosphate 3-kinase C)
- ABCA7 (ATP binding cassette subfamily A member 7)
- NKX3-2 (NK3 homeobox 2)
- SLC8B1 (solute carrier family 8 member B1)
- ANKFY1 (ankyrin repeat and FYVE domain containing 1)
- WDR33 (WD repeat domain 33)
- YARS2 (tyrosyl-tRNA synthetase 2)
- MT1H (metallothionein 1H)
- ZNF747 (zinc finger protein 747)
- MACF1 (microtubule actin crosslinking factor 1)
- MAP1S (microtubule associated protein 1S)
- ZNF668 (zinc finger protein 668)
- VEGFC (vascular endothelial growth factor C)
- DRC9 (dynein regulatory complex subunit 9)
- C19orf73 (chromosome 19 open reading frame 73)
- PRR4 (proline rich 4)
- CIC (capicua transcriptional repressor)
- C1orf159 (chromosome 1 open reading frame 159)
- RETN (resistin)
- AGMAT (agmatinase (putative))
- H3C2 (H3 clustered histone 2)
- CIDEC (cell death inducing DFFA like effector c)
- DCAF4 (DDB1 and CUL4 associated factor 4)
- ZNF480 (zinc finger protein 480)
- DNALI1 (dynein axonemal light intermediate chain 1)
- CCDC69 (coiled-coil domain containing 69)
- INPP1 (inositol polyphosphate-1-phosphatase)
- ZNF37BP (zinc finger protein 37B, pseudogene)
- CYP4B1 (cytochrome P450 family 4 subfamily B member 1)
- SHPK (sedoheptulokinase)
- H2BC17 (H2B clustered histone 17)
- ENTREP1 (endosomal transmembrane epsin interactor 1)
- ANKEF1 (ankyrin repeat and EF-hand domain containing 1)
- SLC16A2 (solute carrier family 16 member 2)
- ARHGEF1 (Rho guanine nucleotide exchange factor 1)
- H4C5 (H4 clustered histone 5)
- PPT2 (palmitoyl-protein thioesterase 2)
- KBTBD11 (kelch repeat and BTB domain containing 11)
- KREMEN2 (kringle containing transmembrane protein 2)
- SUN2 (Sad1 and UNC84 domain containing 2)
- LYL1 (LYL1 basic helix-loop-helix family member)
- ZNF324 (zinc finger protein 324)
- TRIM36 (tripartite motif containing 36)
- POLH (DNA polymerase eta)
- QTRT1 (queuine tRNA-ribosyltransferase catalytic subunit 1)
- NOL10 (nucleolar protein 10)
- MON1B (MON1 vesicular trafficking associated B)
- XAB2 (XPA binding protein 2)
- SLC2A8 (solute carrier family 2 member 8)
- ZNF329 (zinc finger protein 329)
- GNA12 (G protein subunit alpha 12)
- MTERF4 (mitochondrial transcription termination factor 4)
- TSPAN5 (tetraspanin 5)
- SAYSD1 (SAYSVFN motif domain containing 1)
- TSGA10 (testis specific 10)
- MGC12488
- IL17RA (interleukin 17 receptor A)
- RIN2 (Ras and Rab interactor 2)
- FBXL2 (F-box and leucine rich repeat protein 2)
- SP1 (Sp1 transcription factor)
- FOSL1 (FOS like 1, AP-1 transcription factor subunit)
- TH (tyrosine hydroxylase)
- ZNF268 (zinc finger protein 268)
- IFT70A (intraflagellar transport 70A)
- TFF2 (trefoil factor 2)
- MAP4K2 (mitogen-activated protein kinase kinase kinase kinase 2)
- FAM110B (family with sequence similarity 110 member B)
- TRPV6 (transient receptor potential cation channel subfamily V member 6)
- KIF13B (kinesin family member 13B)
- FGF23 (fibroblast growth factor 23)
- PRRG4 (proline rich and Gla domain 4)
- XRCC2 (X-ray repair cross complementing 2)
- ACTL8 (actin like 8)
- NUS1P3 (NUS1 pseudogene 3)
- SLC12A6 (solute carrier family 12 member 6)
- HP1BP3 (heterochromatin protein 1 binding protein 3)
- ARID3B (AT-rich interaction domain 3B)

Gene set: dosulepin-2864
